# A549 PFI-1 10UM 72H

Organism: Homo sapiens
Source: Enrichr library Sciplex Drug Perturbation Signatures 2025
Set type: genes differentially expressed after treatment with a drug or compound
Resource: https://jaspar.elixir.no/

Up-regulated or higher (500):
AGO3, NSRP1, ZNF644, CLSTN1, PIKFYVE, TFPI, MAP2K1, VCL, CCDC91, MAGT1, MAP3K2, IGFBP4, EIF4B, PXMP2, AVPI1, POGZ, NPLOC4, CD55, PDE4D, SEPTIN10, DMXL2, FOCAD, NETO2, KTN1, FTL,
ATXN3, FBXL20, IGF2R, ERRFI1, ANXA2, RBM6, RIOK3, PICALM, CLEC16A, SLFN5, RB1CC1, UBP1, EPS8, PRTG, FUS, WWOX, NUFIP2, ATP8B1, G3BP1, UCHL1, GLYR1, RPS5, CLASRP, NTN4, DHX9,
RPS4X, STXBP1, CEP95, AKR1C1, UBE2B, GOLM1, VPS13C, CUL3, IQCJ-SCHIP1, SRFBP1, NIPSNAP2, RC3H1, SMAD3, ADGRG6, AKT3, OSBPL6, SERINC5, DTNB, CCDC47, LITAF, STOM, NT5C2, ERC1, ITGB1, TAF15,
FNBP4, MEF2D, TRIO, PTEN, B2M, TPM4, MAP3K3, RNF38, FARP2, USP12, SPPL2A, ITSN1, RAB1A, TMEM135, RAB10, PRPF3, CPSF6, VPS53, AAMDC, PEAK1, VDAC2, C3, TOR1AIP2, XPO6, ATRN,
DUSP5, B4GALT1, RNF24, RALGAPA2, GLMN, TRA2A, UBE2V2, POU2F1, RABGAP1L, UBE2G1, FAM234A, NCOA1, BAZ1A, SQSTM1, ZMYM2, PLPP1, JMJD1C, UBTD2, OGDH, MARCHF7, CALR, BMPR2, RPL36A, FGG, ELOF1,
LOC112694756, SVIL, SIRT1, SOS1, EFR3B, PLAUR, ROBO1, PLOD2, SLC44A1, TRPC1, MYOF, P4HA1, COL5A2, MAPK8, DNAH14, DNM3, UBL4A, LDLR, SLC38A2, BASP1, EVI5, HABP4, CADM2, FTH1, PCDH9,
ANKRD13C, TFRC, GSTP1, SMG1, TCF25, ARIH1, ELL2, CYB5D2, PCYOX1, NFKBIZ, MAP2K4, SFTPA2, UQCRH, TGFBI, PHLDB2, SGMS1, CSNK1A1, SS18L1, ZDHHC21, LUZP1, RACK1, TIPARP, RYBP, TGOLN2, ST8SIA4,
NXN, HERC4, FAM168B, WDR26, PELI2, RNF145, ZNF638, NCOA7, GABARAPL1, IRS2, MZF1, ACSL3, LPCAT3, UBE3C, SOS2, MAP3K14, SLK, EPS15, KMT2C, TXNRD1, NLK, WNK1, ABCA5, RNF216, ATP2B1,
FGA, TOM1L2, ALDH3B1, ZZZ3, ESYT2, UBR3, TNRC18, LAMA5, HGSNAT, ENAH, LLGL2, CDC42BPA, PLEKHB2, PAPSS2, PRKD1, RPS6KA5, WSB1, BMPR1A, TMEM165, IFRD1, UBE2H, IGF2BP3, FAM53C, TRPM7, DENND4A,
DPY19L1, APBB2, CPEB4, WRN, RSPO3, KIDINS220, PLD3, ATP2A2, KPNA1, MBNL1, CP, STAU1, PABPC1, LSM14A, NR4A3, AGTPBP1, GDE1, GNAQ, NAP1L1, MAPK1, MIDEAS, TMEM131, CA8, TANK, SMURF1,
TTC3, CANX, SYAP1, RIC1, NEDD9, RHEB, UBE3D, TMBIM6, HERC1, SRSF4, GSK3B, NUP98, HECTD4, ORC4, TLE1, HSPA5, ATOSA, HOMER1, GARRE1, ABCC1, THSD7A, PTK2, GLS2, ZER1, RAPH1,
NOP58, SPPL3, PTP4A2, WDR70, PDCD6IP, PHGDH, AFF4, CNNM4, SKP1, LPIN2, TBX18, H3-3B, HIF1A, TNFRSF21, ZDHHC20, BICDL1, CORO1C, EIF4A1, ZFAND6, RBMS1, SDCCAG8, PAFAH1B1, VPS13A, TMTC3, NEBL,
SLC20A2, RFX7, RPLP0, RPS6, FNBP1, ZNF394, NR3C1, CDC42SE2, ATAD1, NT5DC1, LNX1, UTP6, ABHD18, PHF3, TBC1D16, SLC23A1, YWHAE, PILRB, ZNF26, CYP20A1, OGA, GPHN, ABTB2, CTNNB1, SLC7A5,
SLC38A10, ALDH3A2, ACYP2, CCNYL1, ITCH, WASHC4, ENSA, TSC22D2, LRCH3, ROCK2, ZC3HAV1, NAMPT, PRKAA1, CEP350, NECAB2, RAB7A, PBRM1, SUPT6H, JAK1, CTSD, DOCK5, TYW1B, YWHAZ, HNRNPC, TSKU,
EXOC6B, CTSL, KDM6A, TFPI2, PCBP2, TRAPPC9, ATP1B3, RBM39, RPS17, SRPK2, SMYD3, RNF115, NBEA, NFKB1, RSPH3, SESN3, KYNU, NR4A2, GSR, LYST, EPHX1, ATP13A3, CHKA, YY1AP1, EGR1,
RPS3, GCLC, SFPQ, CRIM1, POLR2A, PTGR1, RPS23, HEXIM1, RRAS2, HOMER2, SLC2A3, FBXW7, KATNBL1, DDX50, ZNF33A, SMARCA1, CCDC88A, UBAP1, PCMT1, TGM2, GRN, SELENOI, ANKRD17, TNPO1, CPLANE1,
ZNF518A, CADM1, SOX4, ASPH, CASK, TMEM87A, VMP1, CBFA2T2, ETF1, CYSTM1, LGR4, RELB, ITSN2, MYO9A, ADNP2, USP32, USP34, USP36, PRKD2, PPP2CB, TNFRSF10B, AHCYL2, IFT88, KHDC4, SCD,
KLHL24, GCLM, RPLP1, ARHGAP9, SYNE2, CEMIP2, DCBLD2, TMEM41B, HLCS, PSME4, KIAA0319, RALGPS2, APLP2, LUC7L, HSP90B1, EXOC5, RPL28, PRKAG1, STAT3, MORC3, DYNC2I1, PPP4R3A, GIGYF2, ZSWIM5, RPS16,
ITGAV, SPAG9, RPS2, ARF4, AKR1C2, DSCAM, COL4A4, PI4KA, CYTH1, SPTAN1, TXN2, EPB41L5, SKI, SBNO1, ZNF207, ZSWIM6, PRDX1, KDM5B, RABGAP1, PITPNA, ZNF280C, SLC25A37, KIF1B, TAOK3, DYNC1H1,
NEO1, ADAM17, ACAP2, HEATR5B, MARK3, TTC19, METAP2, MTFMT, DENND4C, AK1, RTN4, MFF, LIFR, THADA, NECTIN3, PKM, ATP1B1, DPYD, TLN2, RALGAPA1, ITFG2, APP, REL, TJP1, UBAP2

Down-regulated or lower (499):
AARS1, ABCC2, ABCC3, ABCC4, ABHD2, ABL2, ABR, ABTB3, ACACA, ACLY, ACTG1, ACTN4, ADCY8, AGO2, AGR2, AKAP1, AKAP13, AKR1B10, AKR1C3, ALCAM, ALDH1A1, ALDH3A1, ANK3, ANKRD11, ANP32B,
ANTXR1, ANXA1, ANXA13, ANXA4, AOPEP, ARFGEF1, ARHGAP11B, ARHGAP12, ARHGAP18, ARHGAP26, ARHGEF28, ARID1B, ARL4C, ARRB1, ARSL, ASAP1, ASH1L, ASPHD1, ASXL1, ATE1, AXL, BABAM2, BAIAP2L1, BAZ1B, BCAS1,
BCAS3, BCL2L1, BICC1, BMPR1B, BOD1L1, BRCA1, BRIP1, C5, CA12, CACNA1D, CACNA2D1, CACNB2, CACNG8, CAMK1D, CAMK2D, CAMK2N1, CAMKMT, CAPNS1, CATSPERB, CCND1, CCND3, CCNI, CD109, CD44, CDC123,
CDK6, CDKAL1, CEACAM6, CENPF, CFH, CHD3, CHD9, CKAP4, CKAP5, CLASP1, CLDN2, CLIP2, CLU, CMIP, CNKSR2, CNKSR3, CNTLN, CNTN1, CNTNAP3, CNTNAP3B, COBL, COG5, COL4A5, COMMD10, CORO2A,
CPLX2, CPNE4, CPT1A, CREBBP, CSGALNACT1, CSTPP1, CUEDC1, CUX1, CYB5B, CYP24A1, DCDC2, DDX52, DEK, DENND1A, DGKD, DGKG, DHDDS, DIAPH2, DIAPH3, DKK1, DLG5, DNA2, DNAJC22, DNAJC7, DNM1,
DNMBP, DOCK1, DOCK10, DUSP16, E2F3, ECT2, EFNA5, EGLN1, EHBP1, EIF4G1, ELMO1, EML4, ENO1, EPB41L1, EPN2, ERBB3, ERC2, EREG, ETV6, EVA1C, EXOC4, FA2H, FADS2, FAF1, FAM107B,
FAM13A, FAM168A, FANCC, FANCI, FAT1, FBXL17, FBXO17, FCGBP, FCHSD2, FDPS, FGD4, FGL1, FHIT, FILIP1, FLNA, FLNB, FOSL1, FOXP1, FRMD3, FRS2, FSTL4, FXYD5, FZR1, GALM, GAPDH,
GCC2, GCNT3, GLIS3, GMDS, GOLPH3L, GPR39, GPX2, GRAMD1A, GRID1, GSE1, GULP1, HDAC8, HDGF, HECW1, HGD, HIP1, HIPK2, HJURP, HKDC1, HMGCS1, HNF1A, HNRNPUL1, HSP90AB1, HSPG2, IARS1,
IBTK, ICE2, IGF1R, IGFBP3, IGSF11, IKBIP, IL1R1, IMMP2L, INPP4B, INVS, IQGAP2, ITGA3, ITGB5, JPT1, KANK1, KANSL1, KCNT2, KDELR1, KDM2A, KHSRP, KIF18B, KIF4A, KLF12, KNTC1, KRT18,
KRT7, KRT8, KRT81, KSR1, LAMB1, LARS2, LCLAT1, LHFPL2, LIMCH1, LIMS1, LMNA, LPP, LRMDA, LRP10, LRRC23, LRRFIP1, LRRK1, LRRK2, MACROD2, MAGI3, MAML3, MAP7, MAPKAP1, MBD5, MCPH1,
MCU, MED13L, MEGF9, MELK, MGLL, MGST1, MIS18BP1, MISP, MKI67, MKLN1, MLLT10, MLPH, MPG, MPRIP, MROH1, MSI2, MTA3, MTCL2, MTHFD1L, MTUS1, MUC5AC, MUC5B, MYADM, MYO10, MYO18A,
MYO1E, MYO5C, MYRF, N4BP2L2, NBAS, NCAPD2, NCOA2, NCOA6, NEB, NEDD4L, NEIL3, NF1, NFAT5, NFIA, NOSTRIN, NPAS2, NPRL3, NQO1, NR5A2, NRCAM, NRG1, NRP1, NSD1, NSMCE2, NUCKS1,
NUP62, OLA1, OPHN1, OSBPL10, PA2G4, PACS1, PAPPA, PAQR5, PARD3, PATJ, PBX1, PCED1B, PCNA, PCNX2, PCSK5, PCSK6, PDE10A, PDE1C, PDE3A, PDE4B, PDE7B, PDE8A, PDLIM5, PDSS2, PDXK,
PECR, PFKFB3, PHF14, PITPNM2, PKN1, PLA2G4A, PLCB1, PLCB4, PLCH1, PLCXD3, PLD5, PLEC, PLEKHA5, PLEKHA6, PLEKHA7, POC1B, POLA1, POLR1A, PON2, POTEF, PPIB, PPP1R12A, PPP1R12B, PRC1, PRELID2,
PRKCA, PRKDC, PROCR, PRR11, PSMD8, PTBP3, PTMA, PTPN12, PTPRF, PTPRJ, PTPRK, PTPRM, PUM3, R3HDM2, RAD51B, RAI14, RAP1GAP2, RASAL2, RBBP8, RBFOX3, RBM15, RBM47, RGS17, RHOBTB1, RIN2,
RIN3, RNASE12, RNF19A, RNF213, RNF43, RORA, RPL29, RPL4, RPRD2, RPS11, RPS19, RPS27L, RRBP1, RSL1D1, RTN4RL2, S100A10, S100A6, SAMD4B, SBF2, SCFD2, SEC13, SEMA3C, SEPTIN9, SETD5, SETX,
SFXN5, SGCD, SH3KBP1, SH3RF2, SHANK2, SHLD1, SIPA1L1, SIPA1L3, SLC12A2, SLC22A3, SLC35B4, SLC39A11, SLC3A2, SLC4A4, SLC7A11, SLC7A7, SLX4IP, SMAD2, SMC4, SMIM44, SNRPB, SPATS2, SPATS2L, SPRED2, SPTBN1,
SREBF2, ST6GAL2, STK32B, STX8, SUCLG2, SUMF1, SYNE1, SYNJ2, SYT1, TACC1, TAF3, TAGLN2, TANGO6, TBC1D22A, TBC1D5, TBL1XR1, TCF12, TCF7L2, TEAD1, TESC, TGFBR2, THOC2, THSD4, TIMP1, TKT,
TLN1, TM4SF20, TM4SF4, TMCC1, TMED3, TMEM117, TMEM120B, TMEM164, TMOD3, TMPRSS4, TMSB10, TMTC2, TNS3, TOM1L1, TOP2A, TP63, TPX2, TRAM1, TRIM56, TSC2, TSPAN14, TTC28, TTLL6, TUBA1B, TUBB,
UBE2D2, UNC13A, UNC13B, VCAN, VIM, VPS35L, VPS54, VPS72, VSIG10, WDR62, WWC1, WWTR1, XPO1, XRCC4, XRCC5, YWHAB, ZBTB20, ZFHX3, ZKSCAN1, ZMAT4, ZMYM4, ZMYND8, ZNF532, ZNF618
